GSE179002_0_v_8_caprin1_mouse
Mus musculus (genes given as human orthologs), Harmonizome dataset RummaGEO Gene Perturbation Signatures

rna seq wt 4h rep embryonic stem cells (escs) alpha amanitin time escs vs rna seq caprin1 ko clone 8h rep 1 embryonic stem cells (escs) alpha amanitin time caprin escs (RummaGEO, )

Study: GSE179002
Link: https://rummageo.com/term-search?q=GSE179002
Set type: gene perturbation
Association: gene-gene perturbation associations by differential expression of genes across RNA-seq samples from NCBI GEO
Measurement: gene expression by RNA-seq

Increased expression (651):
GCFC2 BIVM MMAA ASXL2 IDH1 ADAM10 FAM120A GPX2 ZNF324 SPP1 ADAM15 STX2 SELENOF PKP3 MTCL1 IMPA1 TCEANC2 GTPBP3 PPP1R3B IRF7 NIBAN1 ARSK ABHD5 TMEM170A TIMP3
CPEB3 SLC25A40 MAP3K12 CSGALNACT2 NCAM1 UBA7 MADD FERRY3 TCAIM NAV1 MC1R ADAT1 GRIP2 GCSH FASTKD1 FRRS1 L2HGDH NR2C1 ASAH1 DNAJB2 NTN4 TGFBR2 CHST14 BMPER SLC41A1
INSR IL10RB BIRC6 GMCL1 RIGI ESYT2 MAVS DOP1A RLIG1 RNASE4 SLC11A2 ADH7 FBXO22 SNX25 CAMTA2 BSN RTP4 TCTA KCTD21 TMEM106B NIBAN2 SENP7 DMTN WDCP DCP2
AGA NHLRC2 CCL5 USP46 GXYLT1 DNASE2 CCDC134 TM9SF3 ZBTB40 CD164 PIP4K2A NAPEPLD PDE6A TNFRSF21 MYPOP ZMPSTE24 ZNF605 LGALS3BP ZKSCAN8 XKR8 SKIC3 SUMF1 GATAD1 USP18 NCOA3
SLC25A19 UHMK1 ZYG11B SETX ZFC3H1 MGA TTC14 CSTB C1GALT1 TRAF3IP2 PAX9 SIGMAR1 SLC38A9 RAD1 SYT13 POLH TMX3 GASK1B C1orf216 BANP PTPN22 MAP4 RPS6KA4 FDPS TFPI
UGCG HHIPL1 EDARADD NEK7 PKD1 RAB5B ZC3HAV1 SLC1A4 IKBIP BFAR CHMP4C TMEM129 KLHL42 RFTN2 PIK3AP1 TASOR TRAPPC13 TLCD3A CXCL16 QSOX1 HTRA1 PIF1 ZNF354C MMGT1 HECTD4
ALDH1L2 WASHC2C SIRT4 ZRANB2 ITGB5 TNFRSF1B CA5A ATL3 MFSD8 ARFIP1 ATP6AP2 AIRIM IGIP HSPD1 CCDC127 RAB39A STAT2 STAT6 KLHDC1 RDH14 TMOD3 MTFR1L GLRX2 ARG2 PPCS
DEGS1 S100A16 FLT1 ZNFX1 SLCO2A1 ACER3 RAB19 TECPR2 PAK6 RAB6B PITPNA TLR6 FGD6 CEMIP HARBI1 ZBTB4 CISD1 SLC38A1 ZSCAN10 STARD8 ELOVL1 COMMD5 TBC1D8B HERC4 LOC124904660
FICD TMPPE MKNK1 KLHL20 FAR1 CUL4A FTL TRERF1 FAM53B SHISA5 ZNF638 NEMP1 TMEM150A MVD CCDC14 ATXN3 KDSR IDH3A C4orf46 PLA2G15 IFNLR1 ISG15 MVK GLDN S100PBP
RARG CEP152 ABCC1 MAP9 DTX3L SLC41A2 AGPAT2 IPMK ATP6V1C1 MTRR EEA1 INSIG2 ECHDC1 IFI27L2 LGALS4 OXSM STK10 RNF170 TMEM33 TBC1D2B SLC31A2 GEMIN6 ERCC4 ANKRD12 TSLIG2
C2orf69 SYNE1 TMEM80 TNFAIP2 TRMT1L PLEKHA1 C18orf32 TMED8 RBM14 ALKBH8 LPIN1 DAZL TRPM6 ZNF174 POMGNT2 C5orf22 PRKAR2A BMAL1 NXPE3 ATP6V0A2 ADAR TTC9C TIMP2 ATP13A3 ANKRD49
ARRDC3 XPOT C1orf74 TTPAL TIMM9 ADCY6 ABCA5 RBL2 DPF1 ZNF318 MTCP1 SLTM SLC33A1 AASDH RRM2B SLC35A3 PURA ITSN2 LRP2 SLC2A2 P3H4 BST1 SLC30A7 LPGAT1 ZNF213
COL27A1 NFATC2IP MAP3K13 PLEKHB2 SLC39A13 ZDHHC24 MARVELD1 ARRDC4 KDM4C PDIK1L LIPG SEC11C OGFOD1 AMACR VWA5B2 C19orf12 SIPA1L3 SUOX FAM3C PSAT1 LRP8 CHIC1 ABCC5 OSTF1 HSD3B7
GLS DNAJB14 CEBPG CARS1 SLC25A32 SLCO3A1 GSN DNAJA4 SLC25A5 NBEAL1 TRAK2 SOCS3 SHLD2 KCTD7 COL6A3 MAST3 ICMT CD84 IRF4 TMEM230 LGALS3 MFSD1 HSD17B7 PHOSPHO2 CSGALNACT1
TNFRSF1A TBX20 WASHC4 MCF2L IGF2BP1 ZKSCAN7 STX12 CEP15 SENP8 RITA1 IKBKG BST2 NFKBID MPZL2 CFAP97 IMPDH1 BPNT1 ZNF483 ATF5 PYCR2 TTC39B CRLF3 GARS1 RMC1 LSM10
TOR3A CEPT1 CTXND1 TACR1 TAF12 DAPP1 YAE1 WDR89 ZFYVE16 LRRC20 FDFT1 MGAT2 GEN1 ERLIN1 TMEM120B CREB1 ITCH XAF1 GREM1 CCDC47 DPY19L1 ACLY RGS19 DIP2B ADAM19
TVP23B PPP1R9B ATP6V1A MPP1 TACO1 TAF13 TMEM126B DIP2A AMZ1 ABRAXAS1 PLD1 GOPC ATP6V1G1 NLN HYKK GHRL RREB1 CMPK1 MAP2K3 WFS1 SC5D ZFP14 SACM1L NHERF4 MTMR6
DENND10 BAG1 PRR14L ZBTB37 BDP1 APOBR NSD1 KRCC1 B2M GDAP2 CDC42EP2 ATP6V0E1 CCDC51 SLC7A6 TWF1 ACSL5 MRPS17 UBE2Q2 PSAP GPD1L SLC39A14 NARS1 DNAJC18 LSM7 RNF103
SOAT1 CEP97 LPAR5 HOMEZ ZNF473 PLXNB2 MMP13 INTS2 COCH AP5S1 KBTBD8 PDP2 MICAL2 NPTN AGO3 ZNF322 NCEH1 NUPR1 ELOVL6 TMX1 RNASEK SMG1 DCUN1D2 RAB3A EPG5
COMMD7 OGT RBM12B TRIB3 ENPP4 MINDY2 CRIM1 REEP5 CAPN6 SLC38A7 WASHC5 ENGASE CCK ZSCAN29 WDR12 HPS6 TNK2 FGF10 MPHOSPH8 TMEM186 AACS PPM1L FBXL8 BICRAL LSS
MME MAPK9 WNT4 RDH11 NQO2 PRMT9 TNS4 CHST12 CCDC93 STAMBP SELENOI OSTM1 SGPL1 RAB31 KCNE4 NUDT19 VCAM1 ZNF239 ZSWIM3 POMK GLIPR1 JKAMP LTBR DNAJC28 ZNF397
MTCL2 IL33R RAP1GAP2 FLVCR1 POP1 OSGIN2 CNGA1 PPP2R5B EZH1 PDE8A LUC7L3 RTL5 SLC25A42 ARHGAP31 TLR3 PCMTD2 TRIM45 MOSMO B4GALT7 ATG4C ZNF251 GGTA1 CERS2 ALAS1 HOOK3
EXTL2 BCL2L2 SAMD9L TMEM72 ATP5MF VPS50 ZNF782 B3GALNT2 REEP4 C8orf58 EIF2AK2 FGF7 F2R NQO1 TRIM65 BIRC2 CERT1 ACAP2 NID1 TOR4A NUDT16 PRICKLE3 TEAD4 PARPBP HSD17B12
PRKCA ZZEF1 THAP2 BGN RND1 THSD1 IQCC PARP12 FBXO48 MYO1D PRSS35 SYNE3 CHMP5 FPGT GLUD1 DAGLB CAMLG HM13 TET1 RCAN3 CBX6 ZNF449 LACTB2 TDRD7 CBX8
DNMT3L CRYAB COPZ2 ZNF2 SREK1IP1 ARHGAP27 SLC29A3 PKD2 BBS10 HEATR5B SLC38A12 FASN MLH3 LRIG1 ACTR2 COA4 PTDSS1 ANKRD27 CYB5R1 CDKN2D EXTL3 SLCO4C1 VSTM5 XPO1 DNAJA3
THBD CLTB METTL4 CPD FKBP14 GNE NDST2 ERG28 PIKFYVE TINAGL1 USP45 NAIF1 MYD88 PGBD1 FAM217B MKX B3GALNT1 DNAJB11 SPTLC1 CD9 RALBP1 IFNGR2 TLCD5 LMNA PCNX4
SLC35B4

Decreased expression (1335):
DGKE, POLR2M, MYC, VGLL4, ALX1, AKAP8L, GTF2IRD1, KDM1A, CDH24, DTL, VPS72, PTPN21, PLK2, VANGL2, RPL4, ETS1, SMNDC1, SIPA1L1, UBE2QL1, RUVBL2, ASIC2, ISOC1, NUFIP2, NACC1, FBRS,
PHKG1, SIK1, ATXN2L, FREM2, FNBP4, RNPS1, SLC22A17, SAE1, PLCB3, ANGPT1, UBA1, LY6G5B, GNL2, RBP1, CDC5L, UBALD1, CYTH2, SEPTIN3, C1orf198, ZBTB42, CLYBL, KCMF1, ATP2B1, PRRC2A, SOX6,
NUP50, HOXB3, HAUS2, NUP188, LBR, NOS1AP, CAMK1G, PFKFB3, MTSS2, SGSM2, PPP2R2D, ERRFI1, BRD1, SCRN2, ZCCHC18, SETD1A, PGAM1, CASKIN1, ZMIZ2, BSDC1, PUF60, SERTAD2, TAF1D, NCAPH, ACAD11,
BAIAP2, SKI, ARHGAP28, SVOP, MAP4K1, NFKBIA, PPP4C, ERICH6, SART3, TNNT3, CTDSPL2, NR2F1, OSER1, PIP5KL1, BRD8, DAZAP1, TANC2, SHISA3, H3-3B, XRCC6, GPRASP1, AIM2, TENM2, NISCH, MSI1,
NECTIN3, CTC1, GATAD2B, CAND2, HMCN1, GTF2I, MC2R, CHLSN, ATF4, NMT2, EPB41L5, SAP130, HNRNPUL1, RGMB, USP2, MPP2, GRSF1, PNCK, MORC4, RAB38, PRMT2IP, SYTL2, CHRDL1, DACT1, FBXL14,
EIF4A1, CNOT6L, PFDN5, LDHB, EPHA4, TRAPPC9, OXSR1, FUS, NOP53, DUSP10, DDC, XYLT1, LTBP4, MMP15, PTPRF, ZC3H11A, ACTL6A, SMARCA4, USP11, NIPSNAP1, FGGY, JADE1, PIK3CB, EZR, EXOC4,
SAMD1, GNAQ, SFR1, JAK2, ZXDC, RTN2, CYP26B1, ZNF804A, ZKSCAN5, AKAP8, TWIST1, TMEM11, SMG5, ADGRL1, AGMAT, TATDN2, CCDC9, ACVR2B, GLI1, HAP1, RNF122, POM121C, EGR3, SNCAIP, PER1,
HOXA1, SHB, FOXD1, CREBBP, H2AZ2, FER, NUP210, PHKB, DRG2, JMY, LCK, TMEM178A, ZMYM3, ZNF142, ENO3, ARAP3, USP42, DNAJB12, HIC2, RLF, MCC, UNG, TCHH, SEMA6C, ARL5B,
LMAN2L, POLR1G, PELI1, ZNF628, SPIDR, UBE2V1, RRAGD, ABCF1, PCBP2, ITPRID2, FNDC5, ING4, ZC3H7B, OR52R1, RALY, RAD21, PSMD11, DNTTIP2, PRKCE, CALCOCO1, PLAGL2, ALOX12, SBF2, JUN, ARID1A,
SRSF2, SCUBE1, TNIP1, INAFM1, IRAK1BP1, ADNP, DNMT3A, TPBG, GSTT1, BTG2, LORICRIN, INTS13, MED1, RBPMS, AGGF1, MACC1, LCP2, CROCC, CBX7, PLPPR3, GLIS1, ZNF408, KLF16, OGFR, EFNB2,
FAM107B, DOCK10, EZH2, OGA, TUFT1, TENT4A, ANKRD34B, SRSF4, ADH5, ZNF512B, SAMD12, ARID2, PARD3, ABL1, HSPA8, AGAP1, DCLK2, GPC3, ZBTB39, TEAD2, MDK, MPPED2, VASH1, ARC, PBX1,
NNAT, SPRY1, STAG3, ZNF202, MAP3K7, GPSM1, CLK4, DIPK2A, PDK3, CXXC1, KCNA1, DENND1A, VEZF1, RASL10B, GDI1, ZFX, ARNT2, PLEKHF2, GNAS, ZC3HC1, NFYC, NTRK3, NSMCE2, PPP1R13L, PCBP3,
NASP, PPP1R9A, HAT1, BBC3, CIMIP2A, TDRP, NR2F6, AP3B2, BAG6, ESX1, DEK, HEMK2, COPS3, SNAPC2, BICDL1, FCHO1, PSMB6, DTX3, RNF4, TP53, PACRG, ARID5A, FOXO3, AUTS2, TOX3,
SOX11, MOXD1, HRC, DYNC2LI1, TRABD2B, UNC119, H2AX, DOCK11, POU2F1, PLCG1, TEC, FZD5, KIN, PSME1, HNRNPLL, CDV3, CACNG4, EVL, APEX1, TFAP2C, ACTN3, GTSE1, BHLHE40, NXPH1, DMRTA1,
ZC3H14, RMP64, DNMT1, RARB, H2AC1, CEP63, RGS5, EDNRA, TSHZ1, CLSTN3, ZBTB17, ARVCF, EPHA2, GTF3C5, KIF13A, STIM1, BUB3, CHD7, SOWAHB, PARD6B, ADAMTS15, AMMECR1L, FAM193A, MAPK4, ZNF384,
PGM1, BCAR1, GRAMD1A, IRX6, TEX14, KCNB1, IER2, TMEM131L, RASGRP3, PLTP, RIOK1, AFF3, BAIAP2L1, GABPB1, EXT1, CIC, PCLAF, YTHDF2, GRIK3, KDM5B, HOXA4, BRIP1, PPP2CB, ARID4B, RAB11B,
JPT1, MGAT5B, DMWD, CCNL1, BNIP3L, SON, EGR2, STK40, MRC2, WTAP, MAF, GLIS2, ASAP1, ILF2, RGS2, U2AF2, MBD6, PHC1, CNOT2, FAM222A, CARM1, SLC39A2, ATXN7L2, RFC3, PXN,
STIL, YPEL5, RRAD, RFX1, F11R, CPZ, NFASC, SPACA6, CSTPP1, RPS3, ENTREP2, MYH7B, DBF4, GNG7, CAMSAP1, CALCR, RBM15B, TP53BP1, ZFAND1, NUDC, DDX5, LIMD2, BHLHE41, ELL, TRIM24,
CDK5RAP2, PPRC1, HHIP, E2F7, AP2B1, CACNA1H, USP43, FGFR2, LAMP3, KLHL29, TGFBR1, DDX39B, ASXL1, JUND, TRIB2, ILF3, EIF4B, POLE, TTC6, USP53, ANP32A, EGR4, HAPSTR1, EIF3H, ZFAND5,
FOXA1, ESPN, DNAH8, SERTAD1, ARFGAP2, ITGA9, E2F5, MACROH2A2, NME4, MCM6, PEG10, TSR1, INO80, NACA, STAT4, KATNA1, ZNF503, IGFBP2, ZNF821, LRRN1, PLCB4, TENM1, UBE2I, CLDN4, HNRNPA1,
GRIA2, FNIP1, KLHL24, PPP6R3, ADGRL3, LAT2, SIK3, BCL9, CUX2, ADGRL2, SNRNP70, JARID2, HOXB5, ST3GAL1, PARP1, SLITRK2, RELL1, ALPL, INTS7, GRM8, TSC22D2, ARID1B, MAP3K15, WDPCP, YWHAE,
RBM39, FAM133B, GYS1, DACH1, SUPT5H, UTP18, MCL1, PKM, RGMA, SLC4A3, IL6R, USP22, TGIF1, LRATD1, SLU7, KDM6B, PCDH17, MIF, ADAMTS17, ZNF35, PNRC1, LRBA, CADM4, PIERCE1, TMEM164,
SIRT1, CASC3, SMO, CDC34, RRAS, EIF4H, ZNF592, RSPH4A, MAFF, CDK5R1, MNT, BCL7B, STIP1, NALCN, CLK3, AP4M1, DCAF7, ZBTB2, GATA3, LFNG, MED13L, CNKSR3, DNAJC8, IRGC, GCM2,
FOXC1, PDGFB, CDK9, POLDIP3, PTBP1, BTBD2, ARHGAP35, ARHGAP21, WAC, CYP39A1, BEX4, NFIL3, SPATA13, COL22A1, GOT1L1, ARL4C, ACIN1, NAB2, MBIP, NR1D2, NT5DC2, PFKM, KPTN, METTL2A, MOB3A,
TAGAP, RIMKLB, CIRBP, PTPRK, TBC1D8, YPEL1, CABLES1, SFSWAP, PPIA, RLIM, NRG3, MBTD1, FZD7, SGK1, GRM7, ARMC5, TUSC1, CHAMP1, NOVA1, EPC2, GRIP1, ABAT, PTPN12, SNW1, CDKN1C,
FAM110B, ING3, ZBTB21, AXIN2, PTBP2, HDAC9, CDKAL1, WSB1, PTPRU, COPS4, RPS27A, CDKN2AIP, MEIS2, KRT15, EPN3, CTBP1, CARD10, CD74, SMAD7, CPSF7, FZD8, CUX1, UHRF1, MYL6B, DCAF15,
CA14, BMP4, EPB41, SPNS1, ST13, PRPF40B, DPF3, NSD2, DLK1, B4GALNT4, PTPN13, TYMS, SP4, AKR1E2, LIX1, BMP7, RDH10, NUMA1, C11orf96, DDAH2, SMARCB1, KANSL3, LAPTM4B, SIN3B, HNRNPM,
HOXA3, ARF6, CDT1, MSANTD3, ANKRD17, PHF3, KAT7, KHDRBS1, EEF1G, RNF187, CAPN5, TIPARP, SMAD4, TRO, CNIH2, PAK1, RND2, CLK1, KNTC1, SCMH1, TRIB1, JPT2, SHISAL1, FREM1, RNF2,
PODXL2, PPL, UBE2L3, SYDE2, CXCL13, GABRA3, CNTN6, PHF13, RRM2, CDH8, SMARCE1, MAFG, SIAH1, MTMR14, ZNF292, PLK4, SMG6, GINS1, PCBP1, CCNI, RESF1, ZNRF3, HNRNPAB, PPP2R2B, SRCAP,
PHLDA1, MEX3D, FGF5, DCAF8, STK32A, BPTF, LRRC28, ADCY2, HDGFL2, MIPOL1, DNAJC5, FOXN3, KLF6, ZCCHC3, UBE2R2, HP1BP3, COL26A1, CACUL1, SATB1, SP5, RPL29, CDCA4, ENC1, CLDN3, SOX3,
KLF10, ZNF608, RAE1, LDHA, MADCAM1, DNAJC9, YTHDC1, UBE3B, CRACDL, PTCH1, CSRNP1, STXBP6, CDK12, TCF3, COL18A1, ZSWIM6, ANP32E, TGIF2, APOOL, LARP7, KRT7, SP1, PIP5K1A, ZNF335, TTC3,
PEBP1, SETD2, DUSP8, COL11A1, CES5A, CSNK1D, ANKRD6, TLNRD1, SH3BP4, ABHD4, LARP1, MAGEL2, MAGI3, SOX12, TBC1D9, PRKCD, CCKBR, NREP, OTUD5, MIX23, KMT2E, SMOX, TUBA1B, CTNNB1, SLC30A1,
CUEDC1, RAB13, UBE2S, PRDM1, CDCA7L, HIVEP3, ZC3H15, ZMYM4, THUMPD1, CCNB2, TENM3, CDC42EP1, TCF7, PARM1, RNF185, POGZ, RNF146, HOXA2, FAM168B, SRFBP1, ZFAT, TBC1D5, DNM1, HIVEP2, WIZ,
MYRF, IRF2BP2, BRD4, MEX3C, GAPDH, BEND3, PODXL, PPM1A, PELI2, CCNJ, SCNN1G, BCOR, LSM12, SGCE, MAP3K9, THSD4, JMJD1C, CTCF, SCN5A, SENP6, CBX2, SMARCC1, RARA, CCDC120, PHACTR2,
CHKA, RNF208, ROBO1, CSF3R, RAB11FIP1, STRA8, SCN8A, TCF12, FOSL2, REPS1, SAP30, ZFAND3, RASSF10, TSEN34, BTBD9, PPP2CA, HSD17B10, MAPK8IP1, NKX6-1, PARD3B, CHD1, MSI2, COX7A1, R3HDM4, SLF2,
PTPRT, ARHGEF7, KRT18, HNRNPL, PBX2, XRCC1, NMRAL1, PTPRS, IKZF5, ZMIZ1, CHTOP, TOPORS, KCNK3, TMEM132C, BAP1, GARRE1, MEGF8, LEF1, MFAP2, NCAPD2, CREB5, ARID3A, ADCY8, TUBB4A, ARHGAP20,
ABL2, ADGRB2, ZNF609, HMGXB4, CXXC5, DUSP3, KANSL1, JUNB, HNRNPH3, ZNF48, IGF2BP3, SLC22A23, MAML1, RRS1, SORL1, DIS3L2, NOCT, MCRIP1, USH1C, DDX52, NUP62, E2F8, EIF3A, GRIK1, PRMT6,
BCKDHA, ELOVL2, VPS16, PHLPP2, AREG, TRIM8, GPC2, SLC16A12, PCDH8, RPL3, KARS1, MAPKAPK2, PIM1, BMP3, HNRNPDL, SNRPN, RNF19A, DPPA4, ADNP2, GINS2, NMD3, SEPTIN9, DHX35, CPEB2, SAMD14,
MEX3B, C14orf132, PDCL, CTNNAL1, ERF, POU3F1, DAAM1, DCAKD, ARMCX2, GNG3, SLC40A1, STMN1, NRIP1, LOC728392, TBC1D1, PHC2, PPP1R12A, DNAJC27, IGFBP5, DCTPP1, TRIM33, DOCK1, QPRT, FIZ1, NALF1,
RRAGA, HMGB3, SOX13, CD36, REV1, MPND, GADD45A, CCDC136, CXCR4, LUZP1, MAN2A2, ADAM22, WFIKKN1, RNF8, KMT5B, HOXB1, ZNF362, FAM162A, ZCWPW1, SLC16A3, SYT3, SDK1, FOXM1, KRT19, DYRK3,
KAT5, GJB2, RIPK4, TMEM201, HSP90AB1, GPBP1, KAT6B, CCDC88B, NABP2, PDAP1, SOX9, BCAS3, IFT172, NUP153, ZFP36L1, PHACTR4, CASP3, BABAM2, EFNB3, BCL10, CSNK1E, PTPN23, HIVEP1, NUFIP1, C8orf88,
MIDN, MMP11, FOS, FOXP2, SRGAP3, SEMA6A, SF3A1, CCT4, CCDC184, CRABP2, MFAP4, FOXP4, DDX20, ZNF367, SF1, IL17C, GPR50, ZZZ3, FTO, PLEKHO1, ADRM1, SCAF8, COL9A2, IFT27, EGR1,
REST, MIDEAS, GPRIN1, FKBP3, MAFB, ZSWIM4, IFT122, MCM3, ITPR1, KLF3, NINL, YJU2, RNASE12, SDK2, IL12B, PTPN1, TCERG1, EWSR1, ALDOA, BAMBI, DUSP4, DUSP5, GPHN, CHERP, SLITRK4,
ADAMTSL2, HIF1AN, YBX1, ULK1, XIRP1, RRP1, H1-10, GRHL3, DAG1, PLXNA2, SRRM1, MTA1, RNF44, SMARCD1, ADGRA3, DMTF1, PALM, ZNF423, TMTC4, HDAC6, MARCHF7, QRICH1, SPRED2, HBP1, COPG2,
SRCIN1, TAB2, SFRP1, SLC25A23, PPP4R4, TMEM185B, NR1D1, FOXJ3, PDE7A, ADAMTS1, UNC13B, DACT2, SMG7, TSHZ3, RELB, LONRF1, WBP1, KLF2, DYRK2, CTR9, ETV6, MPZL1, GLOD4, TTYH3, AGRN,
DYRK1A, CLPB, KCNJ2, MCM7, GRHPR, RBM15, MAD1L1, BTF3, NUBPL, PLAC1, SMAD1, NONO, PDP1, VGLL2, FZD1, BRD2, FIP1L1, IMPDH2, ZSCAN25, ESRRG, PHF14, FOXG1, FIGNL2, EEF1B2, METRN,
DUSP16, ECM1, DNAH1, EBF4, TRIM37, RHOB, WDR6, ENSA, RBM22, STXBP4, SUSD4, NAP1L4, PCM1, LPIN2, ADD1, CENPM, CXorf58, SRSF5, PRICKLE1, BLMH, KIAA0930, SQSTM1, OLFML2A, SBK1, SSC5D,
PHLPP1, NCAN, REC8, CDX1, PPP1R15A, PTPRD, GSTZ1, PLCD4, CCNB1, ETS2, CRY2, KDM3A, PHYHIP, GIT1, NRBP1, FRY, ANKRD11, AHR, SLITRK5, ASTN1, PRAG1, GMEB1, ST3GAL5, ASMT, IQCB1,
ERBB4, CNTFR, DUSP2, TP53BP2, CRELD1, ADGRB1, KIF21B, IPO9, TLE4, QTMAN, RFLNA, ARHGEF3, NEO1, ROBO2, NAA35, ZBTB43, APCDD1, NR4A1, SPSB4, SSBP3, TFAP2B, RPA1, PCDH10, PIGQ, MACROH2A1,
NPHP1, POLR1C, TBX18, GOLM1, RASGEF1B, TSHZ2, C1orf226, ARHGEF6, ZNF622, MIER3, IGDCC3, IGF2, GPC1, TRIM2, GRIK5, MECOM, HOXB2, SRRM2, RPS13, RPL7A, MXD4, ADAMTSL4, FBXO40, MARCKSL1, PRDM4,
TBCE, YRDC, FZD4, EIF2D, TPI1, DOT1L, GMEB2, IGLON5, WEE1, PLXNB1, WNT6, PACSIN1, ZNF703, ZNF277, HS6ST1, DTNB, CHRD, WDR43, MAEA, ABTB2, PPP1R10, SRF, TNFAIP1, DNAAF3, GPRASP2,
PATZ1, DYRK1B, SORT1, OTUD1, TFEC, SPAG5, CMIP, GGT7, EPC1, DMRT1, KLF11, ZNF496, UTP3, ING2, TXNDC9, TAF1A, UBTD2, SOX4, FOSB, ZNF750, TENM4, CDCA7, KLHL31, MAFK, BCL2L11,
OTUB1, TCHP, BEX3, ZFTA, HMBOX1, IRX3, GJD3, CD83, ARID3B, MECP2, NR2F2, GNL3, ARL4A, POLA1, CYFIP2, MSX2, WNT5B, SKAP2, CNTLN, PM20D1, BCAM, GAREM1, GCA, MEIOC, MLXIPL,
OAZ2, SHROOM3, LYPD6, SMYD3, ATF3, BLTP2, ZNF219, TEF, ATP1B2, MBNL3
